# Procainamide (hydrochloride)_KATO III

Organism: Homo sapiens
Source: Harmonizome dataset Tahoe Therapeutics Tahoe 100M Perturbation Atlas
Set type: drug perturbation
Association: gene-drug perturbation associations by differential expression of gene following drug perturbation
Measurement: gene expression by RNA-seq

Procainamide (hydrochloride) perturbation in KATO III cell line (Tahoe Therapeutics)

Increased expression (100):
GOLGA4, HSP90B1, RPS6, FTL, EIF1, HSP90AB1, B2M, AKAP9, ARL6IP1, RPS8, RPL23, RPS12, RPS2, TMF1, TOP2A, RPL18, GARS1, S100P, PNISR, RPS3, DSTN, RPL12, TAX1BP1, RPL21, UBE2B,
RPS19, ZNF292, FAM13A, GAPDH, TXNIP, RPL26, NFE2L1, RPL17-C18orf32, RPL11, LIMA1, SRP54, ANP32B, RPL36A, RPL37A, AGR3, MTHFD2, SEC61G, DSPP, CALM2, RPLP2, CDK2AP2, PRRC2C, RAB1A, KIF5B, MINDY2,
WSB1, P4HA1, RPLP1, KTN1, CLU, TAF1D, CTNNB1, RPS29, RIOK3, ANLN, DNAJC3, RPS7, RPL35, DCAF7, PGM3, PSMA7, PABPC1, PPIG, RPL32, SEC62, GSTP1, SLC31A1, NARS1, RPL36, SETD5,
RPS27, RPS16, TRA2A, TES, DDIT4, RPS14, AKAP10, VMP1, RPL7A, FHIP1A, RAB2A, AP2B1, OGA, KDM2A, RRBP1, RB1CC1, PDIA3, ESYT2, RPS25, KMT2E, SMC4, LAMB3, RBM39, GOLGA2, PRKRIP1

Decreased expression (100):
- GMDS (GDP-mannose 4,6-dehydratase)
- FGFR2 (fibroblast growth factor receptor 2)
- NPSR1 (neuropeptide S receptor 1)
- MAML2 (mastermind like transcriptional coactivator 2)
- CEMIP (cell migration inducing hyaluronidase 1)
- PTMA (prothymosin alpha)
- CEACAM6 (CEA cell adhesion molecule 6)
- LMO7 (LIM domain 7)
- CEACAM5 (CEA cell adhesion molecule 5)
- TNIK (TRAF2 and NCK interacting kinase)
- RNF213 (ring finger protein 213)
- CDK6 (cyclin dependent kinase 6)
- FAT1 (FAT atypical cadherin 1)
- EHBP1 (EH domain binding protein 1)
- TMEM123 (transmembrane protein 123)
- RUNX1 (RUNX family transcription factor 1)
- KRT8 (keratin 8)
- FLNB (filamin B)
- ATF7IP2 (activating transcription factor 7 interacting protein 2)
- CMIP (c-Maf inducing protein)
- POTEF (POTE ankyrin domain family member F)
- PTPRK (protein tyrosine phosphatase receptor type K)
- KRT18 (keratin 18)
- TRPS1 (transcriptional repressor GATA binding 1)
- SLC38A2 (solute carrier family 38 member 2)
- LPP (LIM domain containing preferred translocation partner in lipoma)
- CUX1 (cut like homeobox 1)
- AGAP1 (ArfGAP with GTPase domain, ankyrin repeat and PH domain 1)
- SLC2A1 (solute carrier family 2 member 1)
- ITGA6 (integrin subunit alpha 6)
- PRKCA (protein kinase C alpha)
- ATP1B1 (ATPase Na+/K+ transporting subunit beta 1)
- FNDC3B (fibronectin type III domain containing 3B)
- MCU (mitochondrial calcium uniporter)
- TBL1XR1 (TBL1X/Y related 1)
- EXOC4 (exocyst complex component 4)
- ROCK2 (Rho associated coiled-coil containing protein kinase 2)
- ACTN4 (actinin alpha 4)
- ATXN1 (ataxin 1)
- COBL (cordon-bleu WH2 repeat protein)
- ETV6 (ETS variant transcription factor 6)
- MSI2 (musashi RNA binding protein 2)
- CCND1 (cyclin D1)
- SIK3 (SIK family kinase 3)
- MTHFD1L (methylenetetrahydrofolate dehydrogenase (NADP+ dependent) 1 like)
- BCL2L1 (BCL2 like 1)
- SCD (stearoyl-CoA desaturase)
- ASPH (aspartate beta-hydroxylase)
- TANC1 (tetratricopeptide repeat, ankyrin repeat and coiled-coil containing 1)
- SYNE2 (spectrin repeat containing nuclear envelope protein 2)
- ARHGAP32 (Rho GTPase activating protein 32)
- PARP14 (poly(ADP-ribose) polymerase family member 14)
- KLHL29 (kelch like family member 29)
- SEPTIN9 (septin 9)
- ANO1 (anoctamin 1)
- YAP1 (Yes1 associated transcriptional regulator)
- PKM (pyruvate kinase M1/2)
- ANXA2 (annexin A2)
- MTUS1 (microtubule associated scaffold protein 1)
- H1-0 (H1.0 linker histone)
- PHLDA1 (pleckstrin homology like domain family A member 1)
- TMSB10 (thymosin beta 10)
- CTBP2 (C-terminal binding protein 2)
- SLCO1B3-SLCO1B7 (SLCO1B3-SLCO1B7 readthrough)
- SAMD12 (sterile alpha motif domain containing 12)
- KRT7 (keratin 7)
- SP100 (SP100 nuclear body protein)
- INTS6 (integrator complex subunit 6)
- IMMP2L (inner mitochondrial membrane peptidase subunit 2)
- AOPEP (aminopeptidase O (putative))
- UBASH3B (ubiquitin associated and SH3 domain containing B)
- SLC7A1 (solute carrier family 7 member 1)
- UGGT2 (UDP-glucose glycoprotein glucosyltransferase 2)
- HUWE1 (HECT, UBA and WWE domain containing E3 ubiquitin protein ligase 1)
- PHF14 (PHD finger protein 14)
- DENND1A (DENN domain containing 1A)
- RAD51B (RAD51 paralog B)
- TBC1D22A (TBC1 domain family member 22A)
- DIAPH2 (diaphanous related formin 2)
- WARS1 (tryptophanyl-tRNA synthetase 1)
- YWHAZ (tyrosine 3-monooxygenase/tryptophan 5-monooxygenase activation protein zeta)
- MYO1E (myosin IE)
- EIF4G3 (eukaryotic translation initiation factor 4 gamma 3)
- PATJ (PATJ crumbs cell polarity complex component)
- PTPRG (protein tyrosine phosphatase receptor type G)
- NEDD4L (NEDD4 like E3 ubiquitin protein ligase)
- TFRC (transferrin receptor)
- ACACA (acetyl-CoA carboxylase alpha)
- XKR6 (XK related 6)
- CATSPERB (catsper channel auxiliary subunit beta)
- AHR (aryl hydrocarbon receptor)
- PKP4 (plakophilin 4)
- SETX (senataxin)
- CDKAL1 (CDKAL1 threonylcarbamoyladenosine tRNA methylthiotransferase)
- PCDH7 (protocadherin 7)
- TCF12 (transcription factor 12)
- PGK1 (phosphoglycerate kinase 1)
- SLC6A14 (solute carrier family 6 member 14)
- EFNA5 (ephrin A5)
- MBNL2 (muscleblind like splicing regulator 2)
